GALNT2
Homo sapiens, CM4AI KOLF21J CRISPRi Gene Perturbation Atlas, Harmonizome

Up-regulated genes (218):
ABCA4, ABRACL, ACKR5, ACTR8, ADAMTS17, AFMID, AGK, AGR2, ANGPTL3, ANKK1, ANKRD22, APOA2, APOH, APOL4, AQP6, ASCL1, ASGR2, BAAT, BIK, BTAF1, C12orf76, C1orf105, C6orf136, CA9, CAPN6,
CAPN9, CARD18, CBLN3, CCDC170, CD14, CD28, CDH5, CDK20, CDKN2A, CEP128, CERKL, CHEK1, CIMIP2A, CNR2, COPZ1, COXFA4L2, CPLX4, CPO, CREB3L3, CRYL1, CTSS, CXorf58, CYP26C1, DAB2, DCTD,
DYNAP, EFCC1, EGFLAM, EGR1, EIF3H, ELSPBP1, EPB41L5, ERICH2, ETS1, EXOC1L, EXOG, F2RL2, FAM153A, FAM24B, FAM81B, FCMR, FHAD1, FOXB1, FOXE1, FOXE3, FRG2C, GIMAP4, GJD4, GK, GLS,
GLYATL2, GMFG, GOLGA6A, GPR4, GSTA1, GYG1, HAL, HBE1, HBM, HES5, HLA-DQA1, HNRNPH1, HTATIP2, HTRA4, IFITM5, IGSF5, IL22RA1, IL31RA, IL36G, IRF5, ISLR, ITGB2, KCNJ1, KNG1, KRT80,
LATS2, LIN54, LOC124904411, LOC124906892, LRRC8A, LRTM3, LYZ, MAB21L3, MMP12, MORC1, MOV10L1, MS4A1, MS4A15, MS4A3, MXRA8, MYD88, MYL5, MYMK, MYOCOS, NEUROD2, NEUROG2, NKX6-2, NNMT, NPBWR1, NPIPA8,
NPPC, NXPE2, ODAPH, OIT3, OR14A2, OR1C1, OR2A25, OR2AJ1, OR51G2, OR52E4, OR56A3, OR7D4, OR8J1, OTOP3, PA2G4, PDE7B, PDZD9, PF4V1, PFN4, PHTF2, PLA2G4D, PLOD1, PMVK, POPDC2, PPP1R3G,
PRDM4, PRG2, PROK1, PRR4, PRSS22, PRSS41, PSORS1C1, PTPN20, PTPRQ, RAB7B, RASSF7, RBM17, RBM44, REELD1, RNF112, RNF227, ROPN1L, RPL36AL, RS1, RTF1, S100A1, SAP25, SCAMP5, SCGB1A1, SDR9C7,
SELPLG, SEMA6C, SHC1, SIGLEC9, SIX3, SLC22A16, SLC35A4, SLC36A2, SLC5A7, SMIM45, SNX12, SPAAR, SPDYE9, SPRR1B, SRD5A2, SSR1, TAFA1, TAL2, TAS2R10, TAS2R42, TAS2R43, TBC1D28, TECRL, TFAP2A, TFAP2D,
TMEM191B, TMEM45B, TMIGD3, TNS4, TOMM40, TOPAZ1, TPPP, TPRN, TPSB2, TRIM77, UBE2R2, UCN3, UCP1, UNC119, UPK1B, VSX2, WFDC9, WNT10B
